Organism: Homo sapiens
Source: Enrichr library LINCS L1000 Chem Pert
Set type: genes differentially expressed after treatment with a drug or compound
Resource: https://clue.io/

Up-regulated or higher (104):
DTNA, IL13RA1, NPR2, RREB1, HEATR1, AURKA, H4C4, BCLAF1, AKR1A1, NPHP4, AMDHD2, TBC1D1, ASAP2, ELAC2, HDAC6, ICOS, CAPN10, TPI1, IRS4, FBXW10B, GPR137, CD44, BATF, SASH3, RNF19B,
DLX2, CA4, FAM234B, CCDC6, ATP6V0E1, NABP1, UTP14A, ATXN2L, CYTH1, ANGPT2, NUDT21, CCNC, SOX11, CHML, AK2, ADAMTS7, ARHGAP28, NR0B2, AP2S1, BTN2A2, LOX, CALY, IL22RA1, PWP1, BBX,
TLCD3A, ITGA4, BAZ2A, UBE2C, C5, P4HA2, OTUB1, EED, C1QB, HAVCR1, ANKRD10, MBNL1, LAP3, ARHGAP35, NOTCH1, BAP1, OTOF, HIGD2A, GPR107, CXCL13, RPA1, ITGA5, CCL25, DPM2, GEMIN4,
POLE2, REEP4, ODAD2, CHD8, CH25H, DDB1, ATRX, AKIRIN2-AS1, IL16, HNF4G, MARS1, CARMIL1, SMNDC1, CA14, BAG4, JPT2, OGFRL1, ITGA6, DISC1, CACNG4, PPP1CA, NUSAP1, NPEPL1, TCF12, KIF5C,
IER3IP1, AASS, JUN, CHPT1

Down-regulated or lower (89):
HSPH1, TAT, CASKIN2, CD81, BAG5, FN1, NRAS, CLN3, CD55, CANT1, FAM174B, AURKA, ZNF586, TRIB3, FAP, HSP90B1, CREB1, ANKRD12, HESX1, BLVRA, BLOC1S1, TMEM109, EP300, CENPC, ATF7IP,
NOSIP, CALM1, DDIT4, LYRM1, EXOSC5, DCSTAMP, DICER1, ABCG1, NOC2L, ZYX, HFE, NPEPL1, PCM1, RNMT, BIRC3, H3C11, SNHG20, DLK2, AK2, ADCY2, MELK, ERGIC3, ZNF821, FAM53B, RUVBL1,
DNAH3, KCNJ12, AMBN, CDC45, RPAP1, BMP8B, DHRS2, PLEKHH3, CTNNAL1, DCLK2, GJB3, IGHM, ALPK3, BCAP29, BCAS3, ERLIN2, BNC2, IDH2, ABCA2, BFAR, DOCK6, ALX4, EML3, PHGDH, GABRR2,
ATP6V0C, DYNC2LI1, ADI1, EGFR, ZNF287, BHLHE40, DCAF7, BLNK, CEACAM5, RASA1, DMAC2L, ANKRD2, BSPRY, IPO9

Gene list: CPC004 A375 6H-digitoxin-10.0
